Gene list: CPC017 ASC 24H-gsk-3b inhibitor viii-10.0
Species: Homo sapiens
Database: Enrichr library LINCS L1000 Chem Pert
Set type: genes differentially expressed after treatment with a drug or compound
Resource: https://clue.io/

Up-regulated or higher (84):
ABHD6, ADRA1A, APOC1, ARHGAP19, ARIH2, ATP5PF, BCAR3, BCL7C, CARMIL1, CCND2, CEP104, CLEC16A, COCH, CYP51A1, DMWD, DTNA, DYRK2, DYSF, EPS15, ESR1, FAM234B, FBLN2, GALR2, GFUS, GPLD1,
HAVCR1, HSPG2, HTR5A, HUNK, HUS1, IGHM, IGKC, IL16, IPO7, ITCH, ITGA2B, ITIH3, ITPK1, KCNQ2, LOC100508797, MAP2K2, MAPRE3, MEIS3P1, MRPL15, MSX1, MTMR7, NBR1, NCR3, NOX1, NPAS1,
NPAS2, NPEPL1, NQO2, NRP2, NRXN3, NTRK2, NUBP2, OR1D2, PDK3, PKLR, PLXDC1, PNP, PPP1R14B, PRL, PRPF18, PTPN21, RAD50, RASL10A, REEP4, RNASEH2A, SCYL3, SLC14A2, SLC38A7, SOX11, SYNRG,
TAF1A, TAF6, TM4SF1, TMEM161A, WASF3, WASHC3, WASHC4, WFDC8, WSB1

Down-regulated or lower (93):
CD33, CHRNA1, NFATC4, CHRNG, CLIC4, HSD17B11, BRCA2, CPNE6, ATG13, CENPM, CPNE1, DLEC1, BCR, TM9SF3, C6orf47, MAPK13, COG2, CDC20, ATP6V0E1, ARRB2, NOTCH1, GFAP, PAK4, AQP3, AKR1C1,
APOC4, BAX, GUF1, KPLCE, BBS10, BHLHE40, HCG4, ICAM3, BCAT2, EVA1B, ADCY2, MFSD1, CD24, BFAR, CPS1, CMA1, DBP, BUB1, ELAVL4, CALM3, CDH2, CD81, ACAT1, CDC14B, RASGRF1,
CEP83, NRCAM, IFNA2, AKAP13, ABCB6, DSG2, ANKRD12, AGPAT4, ASGR2, CCDC81, KLF3-AS1, CELF2, DCAF16, PECR, AMZ2, CYLD, FXR1, TRIB1, NPRL2, DAG1, DSCR4, FASTKD2, CDC45, NOL3, NAV2,
SKIC2, HMBS, AMT, ARPC4, H4C4, CR2, AMACR, NAXD, EEF1D, ATP2B2, BMP4, IMPDH1, EGR1, CACYBP, RAB27A, APRT, ANK1, CYB5B
